Organism: Homo sapiens
Source: Harmonizome dataset Tahoe Therapeutics Tahoe 100M Perturbation Atlas
Set type: drug perturbation
Association: gene-drug perturbation associations by differential expression of gene following drug perturbation
Measurement: gene expression by RNA-seq

Increased expression (100):
- VIM (vimentin)
- TGFBI (transforming growth factor beta induced)
- ERRFI1 (ERBB receptor feedback inhibitor 1)
- CDH13 (cadherin 13)
- HSPA5 (heat shock protein family A (Hsp70) member 5)
- TMSB10 (thymosin beta 10)
- HSP90B1 (heat shock protein 90 beta family member 1)
- COL6A3 (collagen type VI alpha 3 chain)
- F3 (coagulation factor III, tissue factor)
- CD44 (CD44 molecule (IN blood group))
- FTH1 (ferritin heavy chain 1)
- SERPINE2 (serpin family E member 2)
- COL6A1 (collagen type VI alpha 1 chain)
- ENO1 (enolase 1)
- LRRFIP1 (LRR binding FLII interacting protein 1)
- TMEM165 (transmembrane protein 165)
- STC1 (stanniocalcin 1)
- ARL6IP1 (ARL6 interacting reticulophagy regulator 1)
- PRSS23 (serine protease 23)
- HLA-B (major histocompatibility complex, class I, B)
- ITGA3 (integrin subunit alpha 3)
- TRIO (trio Rho guanine nucleotide exchange factor)
- LIMS1 (LIM zinc finger domain containing 1)
- TIMP3 (TIMP metallopeptidase inhibitor 3)
- HMGA2 (high mobility group AT-hook 2)
- COL5A1 (collagen type V alpha 1 chain)
- ANXA2 (annexin A2)
- SQSTM1 (sequestosome 1)
- KYNU (kynureninase)
- WNT5A (Wnt family member 5A)
- PTMA (prothymosin alpha)
- GBE1 (1,4-alpha-glucan branching enzyme 1)
- MYO10 (myosin X)
- RPL34 (ribosomal protein L34)
- MT2A (metallothionein 2A)
- STK4 (serine/threonine kinase 4)
- KCNMA1 (potassium calcium-activated channel subfamily M alpha 1)
- HMGB2 (high mobility group box 2)
- CAPN2 (calpain 2)
- RPLP2 (ribosomal protein lateral stalk subunit P2)
- BZW1 (basic leucine zipper and W2 domains 1)
- CXCL8 (C-X-C motif chemokine ligand 8)
- LOX (lysyl oxidase)
- HDLBP (high density lipoprotein binding protein)
- GARS1 (glycyl-tRNA synthetase 1)
- TMEM158 (transmembrane protein 158)
- DLG1 (discs large MAGUK scaffold protein 1)
- PLOD2 (procollagen-lysine,2-oxoglutarate 5-dioxygenase 2)
- POTEF (POTE ankyrin domain family member F)
- LAMC1 (laminin subunit gamma 1)
- NAP1L1 (nucleosome assembly protein 1 like 1)
- PICALM (phosphatidylinositol binding clathrin assembly protein)
- CALU (calumenin)
- ITCH (itchy E3 ubiquitin protein ligase)
- DSCAM (DS cell adhesion molecule)
- EXT1 (exostosin glycosyltransferase 1)
- LOXL2 (lysyl oxidase like 2)
- CEMIP (cell migration inducing hyaluronidase 1)
- HNRNPH1 (heterogeneous nuclear ribonucleoprotein H1)
- MYL6 (myosin light chain 6)
- PLAUR (plasminogen activator, urokinase receptor)
- GOLGB1 (golgin B1)
- RPL35A (ribosomal protein L35a)
- UACA (uveal autoantigen with coiled-coil domains and ankyrin repeats)
- LHFPL2 (LHFPL tetraspan subfamily member 2)
- KMT2C (lysine methyltransferase 2C)
- CTSB (cathepsin B)
- B2M (beta-2-microglobulin)
- KIF5B (kinesin family member 5B)
- HYCC1 (hyccin PI4KA lipid kinase complex subunit 1)
- FAM20C (FAM20C golgi associated secretory pathway kinase)
- NOTCH2 (notch receptor 2)
- AAK1 (AP2 associated kinase 1)
- TMEM14B (transmembrane protein 14B)
- PDIA4 (protein disulfide isomerase family A member 4)
- ITGA2 (integrin subunit alpha 2)
- ALK (ALK receptor tyrosine kinase)
- BNIP3L (BCL2 interacting protein 3 like)
- UBA6 (ubiquitin like modifier activating enzyme 6)
- RBM25 (RNA binding motif protein 25)
- VCL (vinculin)
- ATF4 (activating transcription factor 4)
- RPL26 (ribosomal protein L26)
- COL6A2 (collagen type VI alpha 2 chain)
- EIF1 (eukaryotic translation initiation factor 1)
- KDM4C (lysine demethylase 4C)
- PRELID2 (PRELI domain containing 2)
- RPS8 (ribosomal protein S8)
- CLMP (CXADR like cell adhesion molecule)
- PTPN1 (protein tyrosine phosphatase non-receptor type 1)
- RPS3 (ribosomal protein S3)
- RPL32 (ribosomal protein L32)
- TMSB4X (thymosin beta 4 X-linked)
- PSD3 (pleckstrin and Sec7 domain containing 3)
- RAD21 (RAD21 cohesin complex component)
- CTBP2 (C-terminal binding protein 2)
- EIF2AK3 (eukaryotic translation initiation factor 2 alpha kinase 3)
- GLIS3 (GLIS family zinc finger 3)
- HSP90AB1 (heat shock protein 90 alpha family class B member 1)
- MORF4L2 (mortality factor 4 like 2)

Decreased expression (100):
- GAPDH (glyceraldehyde-3-phosphate dehydrogenase)
- PDIA3 (protein disulfide isomerase family A member 3)
- SERPINE1 (serpin family E member 1)
- ZC3HAV1 (zinc finger CCCH-type containing, antiviral 1)
- PHLDA1 (pleckstrin homology like domain family A member 1)
- PKM (pyruvate kinase M1/2)
- ASPH (aspartate beta-hydroxylase)
- MATR3 (matrin 3)
- P4HA1 (prolyl 4-hydroxylase subunit alpha 1)
- NAMPT (nicotinamide phosphoribosyltransferase)
- FNDC3A (fibronectin type III domain containing 3A)
- FNDC3B (fibronectin type III domain containing 3B)
- MEF2A (myocyte enhancer factor 2A)
- IGFBP3 (insulin like growth factor binding protein 3)
- SPAG9 (sperm associated antigen 9)
- PPP1CB (protein phosphatase 1 catalytic subunit beta)
- QKI (QKI, KH domain containing RNA binding)
- NDRG1 (N-myc downstream regulated 1)
- FN1 (fibronectin 1)
- HNRNPC (heterogeneous nuclear ribonucleoprotein C)
- SEC24B (SEC24 homolog B, COPII component)
- CADM1 (cell adhesion molecule 1)
- RSAD2 (radical S-adenosyl methionine domain containing 2)
- SLC2A3 (solute carrier family 2 member 3)
- MAP1B (microtubule associated protein 1B)
- PDE10A (phosphodiesterase 10A)
- TANC2 (tetratricopeptide repeat, ankyrin repeat and coiled-coil containing 2)
- SRP54 (signal recognition particle 54)
- IRF1 (interferon regulatory factor 1)
- TNKS (tankyrase)
- ITFG1 (integrin alpha FG-GAP repeat containing 1)
- HIF1A (hypoxia inducible factor 1 subunit alpha)
- EGR1 (early growth response 1)
- PDPK1 (3-phosphoinositide dependent protein kinase 1)
- POLR2A (RNA polymerase II subunit A)
- TSC22D2 (TSC22 domain family member 2)
- CCNL1 (cyclin L1)
- MYCBP2 (MYC binding protein 2)
- ENO2 (enolase 2)
- RTN4 (reticulon 4)
- UGCG (UDP-glucose ceramide glucosyltransferase)
- NFIX (nuclear factor I X)
- CD55 (CD55 molecule (Cromer blood group))
- KRIT1 (KRIT1 ankyrin repeat containing)
- AP3B1 (adaptor related protein complex 3 subunit beta 1)
- UBC (ubiquitin C)
- IWS1 (interacts with SUPT6H, CTD assembly factor 1)
- BRWD1 (bromodomain and WD repeat domain containing 1)
- MARCKS (myristoylated alanine rich protein kinase C substrate)
- GPC6 (glypican 6)
- INSIG2 (insulin induced gene 2)
- EXOC4 (exocyst complex component 4)
- SDC4 (syndecan 4)
- PRRC1 (proline rich coiled-coil 1)
- CRIM1 (cysteine rich transmembrane BMP regulator 1)
- PPP2R2A (protein phosphatase 2 regulatory subunit Balpha)
- UBE2O (ubiquitin conjugating enzyme E2 O)
- DMTF1 (cyclin D binding myb like transcription factor 1)
- TAGLN2 (transgelin 2)
- ESYT2 (extended synaptotagmin 2)
- ROBO1 (roundabout guidance receptor 1)
- PRPF8 (pre-mRNA processing factor 8)
- DOT1L (DOT1 like histone lysine methyltransferase)
- RBM39 (RNA binding motif protein 39)
- NUP153 (nucleoporin 153)
- ARPC2 (actin related protein 2/3 complex subunit 2)
- NCOR1 (nuclear receptor corepressor 1)
- AFAP1 (actin filament associated protein 1)
- RAB1A (RAB1A, member RAS oncogene family)
- STRN3 (striatin 3)
- TOP1 (DNA topoisomerase I)
- TIMP1 (TIMP metallopeptidase inhibitor 1)
- PNRC1 (proline rich nuclear receptor coactivator 1)
- SEC62 (SEC62 preprotein translocation factor)
- TBL1XR1 (TBL1X/Y related 1)
- MYH9 (myosin heavy chain 9)
- SCD (stearoyl-CoA desaturase)
- YWHAE (tyrosine 3-monooxygenase/tryptophan 5-monooxygenase activation protein epsilon)
- MSI2 (musashi RNA binding protein 2)
- VEGFA (vascular endothelial growth factor A)
- INSIG1 (insulin induced gene 1)
- MAP2K4 (mitogen-activated protein kinase kinase 4)
- MAP4K5 (mitogen-activated protein kinase kinase kinase kinase 5)
- PIAS1 (protein inhibitor of activated STAT 1)
- H3-3B (H3.3 histone B)
- MRPS6 (mitochondrial ribosomal protein S6)
- SOD2 (superoxide dismutase 2)
- TXNRD1 (thioredoxin reductase 1)
- HBP1 (HMG-box transcription factor 1)
- CCNK (cyclin K)
- CACUL1 (CDK2 associated cullin domain 1)
- MGRN1 (mahogunin ring finger 1)
- AP2B1 (adaptor related protein complex 2 subunit beta 1)
- ZC3H11A (zinc finger CCCH-type containing 11A)
- EDIL3 (EGF like and discoidin domains 3)
- VAPA (VAMP associated protein A)
- DPYSL2 (dihydropyrimidinase like 2)
- MRTFA (myocardin related transcription factor A)
- SOCS5 (suppressor of cytokine signaling 5)
- RBPJ (recombination signal binding protein for immunoglobulin kappa J region)

Gene set: Darolutamide_SW 1088
Darolutamide perturbation in SW 1088 cell line (Tahoe Therapeutics)
